Set: LJP005 A549 24H-buparlisib-0.37
Species: Homo sapiens
Database: Enrichr library LINCS L1000 Chem Pert
Set type: genes differentially expressed after treatment with a drug or compound
Resource: https://clue.io/

Up-regulated or higher (69):
AKR1C3, BSPRY, CA12, CCL20, CCNB2, CD44, CD93, CD99, CDC50B, CFB, CH25H, CHCHD7, CLEC2B, COL5A2, CTSH, CXCL8, CYP4B1, DCN, DPYSL2, DSP, EDEM1, EFEMP1, EPHX1, FAS, GATA3,
GNA15, GNG11, HBB, HERC6, HLA-DRA, HPGD, IFI6, IGFBP4, ITM2A, KCNK1, KRT8, LIMCH1, LOXL2, LSM5, MAFF, MAGED1, MALL, MAPK13, MPZL2, MX2, NT5E, PDGFRL, PHYH, PLAG1, PLAT,
PLD3, PPL, PRKCH, RNASE1, RPS27L, RUNX1, SATB1, SESN1, SFRP4, SMARCA1, SNX1, SPTAN1, TCEA2, TCTN1, TGM2, TNFRSF21, TNFSF4, TP53I3, UGDH

Down-regulated or lower (34):
GBA3, NPY1R, MYLK, GALNT6, GPNMB, FHL1, IVNS1ABP, MT1F, TPD52L1, ABCC5, CHAC1, MYCN, HOXC6, SYT1, MS4A1, CASP7, GAL, CDC45, PSAT1, ASNS, NGRN, GRB7, MAB21L2, PCK1, CPS1,
ZNF586, DENND2D, BMP2, CA2, PCK2, PHGDH, G3BP1, NR2F2, SLC5A3
